Balsalazide (sodium hydrate)_NCI-H2030
Homo sapiens, Harmonizome dataset Tahoe Therapeutics Tahoe 100M Perturbation Atlas

Balsalazide (sodium hydrate) perturbation in NCI-H2030 cell line (Tahoe Therapeutics)

Set type: drug perturbation
Association: gene-drug perturbation associations by differential expression of gene following drug perturbation
Measurement: gene expression by RNA-seq

Increased expression (100):
FTH1, PM20D1, PDE4D, SAMD4A, IGFBP3, GRAMD1B, POTEF, ELL2, AKAP12, MCL1, HIVEP2, COPA, TPM3, EEF1A1, HSPA8, P4HB, SMOC1, EEF2, SOD2, GPRC5A, FNDC3B, CYP24A1, RPL3, BMP6, BNIP3L,
ZSWIM6, GBE1, MYH9, PDLIM5, WAC, PTP4A1, MSN, UBASH3B, ERRFI1, ATXN1, CHD1, PHLDB2, PCBP2, PPFIBP1, UBC, DOCK4, CALR, KLC1, APLP2, UAP1, CFLAR, STAT3, IL6, PDIA3, DOCK5,
PUM2, TENT5A, PRPF8, ARIH1, ITGB5, SLC2A3, MACF1, PDE10A, PHC3, BRD2, ARHGAP26, CASC3, LAMC2, NR4A2, TFPI, SCAF8, SRSF4, TJP1, GALNT2, AXL, AKAP13, MGAT5, LAMA5, DIAPH1, MYO1E,
LPP, UBA6, SMAD4, FLNA, CCNY, RICTOR, MEF2D, VEGFA, ERO1A, SEC23A, TAF15, YLPM1, NFKB2, SEMA3C, TCIM, HNRNPA1, EIF4G2, NPC1, EPAS1, PDIA6, CDCP1, TENT2, CCNL1, CLIC4, SRRM2

Decreased expression (100):
- MT2A (metallothionein 2A)
- VIM (vimentin)
- HSP90AA1 (heat shock protein 90 alpha family class A member 1)
- GAPDH (glyceraldehyde-3-phosphate dehydrogenase)
- TXNRD1 (thioredoxin reductase 1)
- ROBO2 (roundabout guidance receptor 2)
- FTL (ferritin light chain)
- TMSB10 (thymosin beta 10)
- CYP1B1 (cytochrome P450 family 1 subfamily B member 1)
- IER3 (immediate early response 3)
- ACTG1 (actin gamma 1)
- IGF2 (insulin like growth factor 2)
- CAVIN1 (caveolae associated protein 1)
- TFPI2 (tissue factor pathway inhibitor 2)
- BICC1 (BicC family RNA binding protein 1)
- PTMA (prothymosin alpha)
- HDAC9 (histone deacetylase 9)
- TPT1 (tumor protein, translationally-controlled 1)
- PABPC1 (poly(A) binding protein cytoplasmic 1)
- RPL19 (ribosomal protein L19)
- NQO1 (NAD(P)H quinone dehydrogenase 1)
- SLC38A2 (solute carrier family 38 member 2)
- S100A6 (S100 calcium binding protein A6)
- RPL35A (ribosomal protein L35a)
- RPS21 (ribosomal protein S21)
- RAD21 (RAD21 cohesin complex component)
- NRG1 (neuregulin 1)
- MYL12B (myosin light chain 12B)
- AK1 (adenylate kinase 1)
- ASPH (aspartate beta-hydroxylase)
- MTHFD1L (methylenetetrahydrofolate dehydrogenase (NADP+ dependent) 1 like)
- HSPA5 (heat shock protein family A (Hsp70) member 5)
- VDAC1 (voltage dependent anion channel 1)
- LMNA (lamin A/C)
- HMGA1 (high mobility group AT-hook 1)
- SRGN (serglycin)
- COXFA4L3 (cytochrome c oxidase associated subunit FA4L3)
- S100A10 (S100 calcium binding protein A10)
- RPS24 (ribosomal protein S24)
- CALM2 (calmodulin 2)
- RPL23 (ribosomal protein L23)
- ERBIN (erbb2 interacting protein)
- ACACA (acetyl-CoA carboxylase alpha)
- RPS8 (ribosomal protein S8)
- GNAS (GNAS complex locus)
- BASP1 (brain abundant membrane attached signal protein 1)
- MKLN1 (muskelin 1)
- RPLP1 (ribosomal protein lateral stalk subunit P1)
- NUCKS1 (nuclear casein kinase and cyclin dependent kinase substrate 1)
- SYNE2 (spectrin repeat containing nuclear envelope protein 2)
- SRGAP1 (SLIT-ROBO Rho GTPase activating protein 1)
- RPL34 (ribosomal protein L34)
- RPS29 (ribosomal protein S29)
- BABAM2 (BRISC and BRCA1 A complex member 2)
- YWHAB (tyrosine 3-monooxygenase/tryptophan 5-monooxygenase activation protein beta)
- HNRNPA2B1 (heterogeneous nuclear ribonucleoprotein A2/B1)
- KPNB1 (karyopherin subunit beta 1)
- TAF1D (TATA-box binding protein associated factor, RNA polymerase I subunit D)
- ASAP1 (ArfGAP with SH3 domain, ankyrin repeat and PH domain 1)
- RPL11 (ribosomal protein L11)
- CSGALNACT1 (chondroitin sulfate N-acetylgalactosaminyltransferase 1)
- CAP1 (cyclase associated actin cytoskeleton regulatory protein 1)
- EIF1 (eukaryotic translation initiation factor 1)
- CYRIB (CYFIP related Rac1 interactor B)
- TBC1D5 (TBC1 domain family member 5)
- SERF2 (small EDRK-rich factor 2)
- SCD (stearoyl-CoA desaturase)
- STC1 (stanniocalcin 1)
- MBNL1 (muscleblind like splicing regulator 1)
- ZFHX3 (zinc finger homeobox 3)
- MYL12A (myosin light chain 12A)
- RPS4Y1 (ribosomal protein S4 Y-linked 1)
- CXCL8 (C-X-C motif chemokine ligand 8)
- PSMA7 (proteasome 20S subunit alpha 7)
- TMEM123 (transmembrane protein 123)
- SEPTIN7 (septin 7)
- ANKRD28 (ankyrin repeat domain 28)
- CALM1 (calmodulin 1)
- EFNA5 (ephrin A5)
- EIF5B (eukaryotic translation initiation factor 5B)
- IGFBP4 (insulin like growth factor binding protein 4)
- DST (dystonin)
- AP2B1 (adaptor related protein complex 2 subunit beta 1)
- WDR43 (WD repeat domain 43)
- NAP1L1 (nucleosome assembly protein 1 like 1)
- SQSTM1 (sequestosome 1)
- SMAD2 (SMAD family member 2)
- RPS19 (ribosomal protein S19)
- YWHAE (tyrosine 3-monooxygenase/tryptophan 5-monooxygenase activation protein epsilon)
- KCNQ5 (potassium voltage-gated channel subfamily Q member 5)
- RSL1D1 (ribosomal L1 domain containing 1)
- RPL31 (ribosomal protein L31)
- EIF4G3 (eukaryotic translation initiation factor 4 gamma 3)
- RPL8 (ribosomal protein L8)
- ARPC2 (actin related protein 2/3 complex subunit 2)
- CHD9 (chromodomain helicase DNA binding protein 9)
- RPL36 (ribosomal protein L36)
- ZBTB20 (zinc finger and BTB domain containing 20)
- TM4SF1 (transmembrane 4 L six family member 1)
- SF3B2 (splicing factor 3b subunit 2)
